# AF-76-BV30_10uM

Organism: Homo sapiens
Source: Harmonizome dataset NIBR DRUG-seq U2OS MoA Box Gene Expression Profiles
Set type: drug perturbation
Association: gene-drug perturbation associations by differential expression of gene following drug perturbation
Measurement: gene expression by RNA-seq

Dose=10uM, Dalcetrapib, Cholesteryl Ester Transfer Protein (CETP) Inhibitors targeting CETP (Novartis, 6918540)

Increased expression (1):
RPS29

Decreased expression (3):
COA6, ENAH, EIF1

Link: https://pubchem.ncbi.nlm.nih.gov/compound/6918540
